Organism: Homo sapiens
Source: Harmonizome dataset CMAP Signatures of Differentially Expressed Genes for Small Molecules
Set type: small molecule perturbation
Association: gene-small molecule associations by differential expression of gene following small molecule perturbation
Measurement: gene expression by microarray

Increased expression (99):
- ACAN (aggrecan)
- ACTA1 (actin alpha 1, skeletal muscle)
- ADH1B (alcohol dehydrogenase 1B (class I), beta polypeptide)
- APBB1 (amyloid beta precursor protein binding family B member 1)
- APC (APC regulator of Wnt signaling pathway)
- BAAT (bile acid-CoA:amino acid N-acyltransferase)
- BCL2 (BCL2 apoptosis regulator)
- BMP1 (bone morphogenetic protein 1)
- CCIN (calicin)
- CEP152 (centrosomal protein 152)
- CHAT (choline O-acetyltransferase)
- CLEC11A (C-type lectin domain containing 11A)
- CLUHP3 (CLUH pseudogene 3)
- COPE (coat protein complex I subunit epsilon)
- CREBZF (CREB/ATF bZIP transcription factor)
- CXCR6 (C-X-C motif chemokine receptor 6)
- DCT (dopachrome tautomerase)
- DDX3Y (DEAD-box helicase 3 Y-linked)
- DHRS12 (dehydrogenase/reductase 12)
- DISC1 (DISC1 scaffold protein)
- DNAJB12 (DnaJ heat shock protein family (Hsp40) member B12)
- DSTYK (dual serine/threonine and tyrosine protein kinase)
- DUOX2 (dual oxidase 2)
- ECE1 (endothelin converting enzyme 1)
- EDA (ectodysplasin A)
- ELOVL5 (ELOVL fatty acid elongase 5)
- ENO3 (enolase 3)
- ENTPD7 (ectonucleoside triphosphate diphosphohydrolase 7)
- EPHB3 (EPH receptor B3)
- ESR1 (estrogen receptor 1)
- ESS2 (ess-2 spliceosome associated protein)
- FGFR1 (fibroblast growth factor receptor 1)
- FOXG1 (forkhead box G1)
- FRMD8 (FERM domain containing 8)
- GABBR1 (gamma-aminobutyric acid type B receptor subunit 1)
- GAP43 (growth associated protein 43)
- GATM (glycine amidinotransferase)
- GJA8 (gap junction protein alpha 8)
- GRIA3 (glutamate ionotropic receptor AMPA type subunit 3)
- GRM1 (glutamate metabotropic receptor 1)
- GRM4 (glutamate metabotropic receptor 4)
- GSTA3 (glutathione S-transferase alpha 3)
- H2AC15 (H2A clustered histone 15)
- HIVEP3 (HIVEP zinc finger 3)
- HNF1B (HNF1 homeobox B)
- HNRNPA3P1 (heterogeneous nuclear ribonucleoprotein A3 pseudogene 1)
- IFT140 (intraflagellar transport 140)
- ING4 (inhibitor of growth family member 4)
- INPP4A (inositol polyphosphate-4-phosphatase type I A)
- ITIH5 (inter-alpha-trypsin inhibitor heavy chain 5)
- KANSL1L (KAT8 regulatory NSL complex subunit 1 like)
- KRT85 (keratin 85)
- KRTAP2-4 (keratin associated protein 2-4)
- LEFTY1 (left-right determination factor 1)
- LENEP (lens epithelial protein)
- LMTK1 (lemur tail kinase 1)
- MAP2K7 (mitogen-activated protein kinase kinase 7)
- MAPK10 (mitogen-activated protein kinase 10)
- MEFV (MEFV innate immunity regulator, pyrin)
- MMP16 (matrix metallopeptidase 16)
- MTHFR (methylenetetrahydrofolate reductase)
- MTSS1 (MTSS I-BAR domain containing 1)
- MXRA8 (matrix remodeling associated 8)
- NEK9 (NIMA related kinase 9)
- NFATC4 (nuclear factor of activated T cells 4)
- NR4A2 (nuclear receptor subfamily 4 group A member 2)
- OPCML (opioid binding protein/cell adhesion molecule like)
- PBX2 (PBX homeobox 2)
- PCOTH (prostate and testis expressed opposite C1QTNF9B and MIPEP)
- PCSK6 (proprotein convertase subtilisin/kexin type 6)
- PLXNC1 (plexin C1)
- PNLIP (pancreatic lipase)
- PPP1R7 (protein phosphatase 1 regulatory subunit 7)
- PRDM11 (PR/SET domain 11)
- PRKAR2B (protein kinase cAMP-dependent type II regulatory subunit beta)
- PSG3 (pregnancy specific beta-1-glycoprotein 3)
- QTGAL (queuosine-tRNA galactosyltransferase)
- RAVER2 (ribonucleoprotein, PTB binding 2)
- RCN3 (reticulocalbin 3)
- RGS10 (regulator of G protein signaling 10)
- RIMS3 (regulating synaptic membrane exocytosis 3)
- RUNX1 (RUNX family transcription factor 1)
- RXRA (retinoid X receptor alpha)
- SATB2 (SATB homeobox 2)
- SEL1L (SEL1L adaptor subunit of SYVN1 ubiquitin ligase)
- SEMA4A (semaphorin 4A)
- SLC15A1 (solute carrier family 15 member 1)
- SMO (smoothened, frizzled class receptor)
- SPAM1 (sperm adhesion molecule 1)
- STAB1 (stabilin 1)
- TMEM212 (transmembrane protein 212)
- TRMT44 (tRNA methyltransferase 44 homolog)
- USB1 (U6 snRNA biogenesis phosphodiesterase 1)
- WDR62 (WD repeat domain 62)
- ZC2HC1C (zinc finger C2HC-type containing 1C)
- ZCWPW1 (zinc finger CW-type and PWWP domain containing 1)
- ZIC3 (Zic family zinc finger 3)
- ZNF74 (zinc finger protein 74)
- ZNF778 (zinc finger protein 778)

Decreased expression (98):
ZNF767P, COLGALT2, C1RL, GRK3, ANP32A-IT1, YY2, DENND4A, GAREM1, CNGB3, ADTRP, OVGP1, CENPO, JMJD4, TNFRSF14, ACADSB, DUSP8, TBX19, RTL10, CREB5, ZNF204P, CHRNA10, IL20RA, ADAP2, FGD1, H3C2,
BMERB1, GFPT2, NME5, TAGLN3, SRBD1, H2BC14, UBQLN4, LDAF1, SCN10A, DRC9, B3GALT4, XYLT2, MOXD1, USP6NL, SH3TC2, KDM7A, CSGALNACT1, ACKR3, ZNF136, MUM1, PPT2, CYP17A1, SULT4A1, DOCK1, RNF19A,
ZNF428, RAC3, ZNF480, IFI6, SLC5A2, CEMIP2, TFAP4, LOC390998, LIFR, EGFL7, CLEC16A, GRB7, A1CF, AGPAT4, ERN2, CDON, BRIP1, SCN9A, MFSD12, APBB3, NPFFR1, P2RY6, DGCR11, SERPINB2, CTC1,
MAGEB2, LSM14B, DNAI4, KIRREL1, PGGT1B, KYAT1, DBNDD1, CINP, MYL5, MYLIP, LRRC37A4P, H2AC13, FBXO2, ZNF442, AXIN1, ZNF41, ZNF10, PTTG3P, MPV17, ZNF747, CAMTA2, CYP2B7P, ZMAT5

Gene set: cromoglicic acid-5754
